# BRD-A21584932

Organism: Homo sapiens
Source: Harmonizome dataset LINCS L1000 CMAP Chemical Perturbation Consensus Signatures
Set type: small molecule perturbation
Association: gene-small molecule associations by differential expression of gene following small molecule perturbation
Measurement: gene expression by L1000 assay

Increased expression (220):
CST6, SERPINA3, TIMP2, CIDEA, BAG1, MAP4K1, MMP10, GSN, IFI6, ECH1, SPSB1, CITED1, CAMK1, OSR2, H2AC13, MAPK3, CDKN1A, PLA2G4C, RAB40B, PSPN, AZGP1, BCAS4, PDCD6, ACVRL1, SERPINA5,
PAPSS2, GSTT1, APOE, MOB3B, LGALSL, ZNHIT1, FADS3, MXD4, CLEC10A, ATP6V0B, MATN1, ACSM1, HSD17B2, GNAI2, CCL2, CTSD, PSMD13, HYAL1, AKR7A3, CREB3, FZD9, MGP, RHOC, KRT9, REM1,
GLT8D2, ABCD1, PRDM12, RPS6KA1, ARHGEF5, IL36RN, ABCA12, HLA-C, RASSF1, CDK5, CYTH2, GPR137B, KANK3, ZDHHC14, PRKAG1, RELB, RAC3, FBXO2, CIB2, CD72, PAX3, UBE2M, NPPC, NAA10, C22orf31,
COPG1, EPO, PEG10, RARRES2, RAB4B, TMT1A, YIPF3, OVOL1, ZMAT3, SIRT2, COPS8, THRAP3, TNFSF14, CYP1A1, SDF2, MTFR1, BCL7C, ZMAT5, GPX4, AP5Z1, CD180, PPP6C, IRF7, TIMP1, RRAS,
ACOT8, ILKAP, LYVE1, PHYH, H2AC14, TLE3, TOLLIP, LMAN2, POR, LMBR1L, LIMS3, BSG, MYCNOS, PCDHA10, PDPN, PAX5, IP6K2, CFI, PODXL2, TUBA3D, NFKB2, FBLN5, AQP7, PTPN6, CALHM2,
HOXA5, CHRNA9, DCXR, BBLN, PEX16, ANG, IL37, HAGH, UNC119, PSMC4, NEUROG3, GBX2, GPX1, DYNLT3, CLN8, BLTP2, CDSN, HMOX1, OSMR, RYR1, MARCHF6, PCSK6, ARF5, UBTD1, ATP6V0D1,
MGMT, FKBP5, PPP4C, NDUFAF3, CLDN3, TREX2, CASZ1, NDUFB8, PXMP2, CCL24, FZD8, ETHE1, CXCL14, NEU1, CD81, CNTFR, HLA-B, TBX1, DNASE1L2, RNF39, RETREG1, MAFK, TRIM31, IGFLR1, POM121L2,
PLEKHA1, TRPM8, PMCH, LCN1, PLA2G2A, ORMDL2, ZNRF4, NKAIN1, ZNF428, CYP27A1, EIF5A, TM7SF2, HDAC11, HEYL, SLC17A5, CCL21, CHPT1, NUTF2, SIGLEC9, KDELR1, ANGPTL8, ALX4, PDCD1, PMVK, ABCB4,
ST3GAL4, ANKLE2, H2AC18, MT1E, CRYL1, MMP26, COX5B, DAD1, CEMIP2, SGK2, CPE, FRMD4A, GPR68, SLC30A1, SLC6A11, F2R, DAZAP2, HRAS, ZDHHC3, DUSP14

Decreased expression (270):
ZNF692, INTS3, MGAM, PRC1, ERBB4, NSD2, ABCC10, ZNF202, KAT6B, GSPT2, MYO5C, C9orf40, OXSR1, SPDL1, C2orf68, PHKB, RFX7, ZZZ3, AUTS2, ZNF141, MAP2K4, DPY19L2P2, TSPYL5, MYO10, WDHD1,
MAN1A2, CEP68, ZNF280D, NANOG, ROR1, ZNF257, KIAA0586, GALK2, NEMF, IDO1, HIC2, IL4R, PATZ1, ZNF512B, S100PBP, MAP3K4, GSAP, PPWD1, POLD3, MLLT3, APC, SVIL, ATP11B, PDS5B, CEP192,
TRIM24, KIF18B, ZNF804A, IBTK, PHF3, POLI, LIN28A, PADI4, MAPK6, FAM193A, SLC27A3, BUB1B, MLH3, RASA1, THNSL1, TNS3, TUBGCP3, RNF111, DGKI, DDX46, SCN3A, PMS1, ATAD2B, RASA2, LDHB,
LMO7, RREB1, BTN3A2, VAV3, ICE2, FPR2, HMG20A, HTN3, USP25, SLC22A3, MS4A2, MACIR, EIF4ENIF1, FAM20B, IL12B, FBXL4, HEATR3, DNAJC13, TMCO6, GGA1, TAF4, SPTA1, SRRM1, PUM2, CNKSR2,
IPCEF1, KCNN2, ASPM, PTPRD, LARS2, ALMS1, MORF4L2, NSMAF, LINC00115, FSCN1, ADSS2, DET1, ZNF518A, SEPHS1, USP24, TSPOAP1, TCERG1, KLHL9, RPA4, NOL11, TLN2, SYN3, ZNF236, PAFAH1B1, RTF1,
CAPN1, ARHGAP11A, SRBD1, DMXL2, FAM13A, DDX17, KEAP1, ZNF638, ZNHIT6, MUC7, KIF4A, DENND4A, TRMT13, STIL, DALRD3, LMF1, FBXO34, SUGP2, PFN2, DFFB, EMSY, N4BP1, GFI1B, CEP55, SMC4,
VPS54, AKAP8, S100A12, ZBTB40, WWOX, FADD, CYB561, JADE2, SAXO6, BICRAL, PCNX4, KIF2C, TESPA1, CASD1, UPF3A, CYP4F3, IAPP, MORF4L1, ZNF85, DTWD1, DLGAP5, OTUD4, KIF15, SLC25A37, NOL9,
FAM184A, SLC15A2, MCM3AP-AS1, POU4F2, TCF20, ZNF135, RBL1, SLITRK3, RBM47, RCOR1, LAMC1, PLCH1, PARP8, PAIP2B, CDC7, ARHGAP26, LRRC8D, PLCB4, RBPJ, R3HDM1, AQR, LY75, USP32P2, CCNT2, FUT8,
INAVA, SMR3B, UPK3B, TUG1, JRKL, ACOX3, CDYL, CCND1, DNAAF2, NLRP3, PTPN4, TREM1, SEMG2, MAPK1IP1L, MGAT2, LRP8, TAS2R16, LRRC2, PALB2, CEP170, PAXIP1, ZNF208, THADA, INTS13, AVEN,
URB2, CSF3R, MAML1, PEX14, VEGFC, SYNJ2, GLS, NABP1, SCAPER, L1TD1, SLC38A10, GLMN, ARGLU1, DENND5A, SATB2, KIF2A, GNAQ, CENPE, AJAP1, DIAPH3, PLS1, ZMYM4, CSPP1, OBI1, SATB1,
URB1, ST3GAL6, RBFOX2, ORC2, RBM23, RAD52, CEP350, CERK, POFUT2, PUM3, DMXL1, UPF2, THUMPD1, BASP1, SLC25A13, PHIP, EPM2A, IL26, KLHL23, USP3
